Chlorhexidine
Homo sapiens, Enrichr library LINCS L1000 Chem Pert Consensus Sigs

Set type: genes differentially expressed after treatment with a drug or compound
Resource: https://maayanlab.cloud/sigcom-lincs/#/Download

Up-regulated or higher (245):
DDX3X, DNAJC12, INSIG1, ESR1, HNRNPA1, DYNC1LI2, TFF3, IRAK1, TNFRSF10B, MXI1, SLC7A11, MT2A, CTH, CDKN1A, TBCB, DUSP4, SNX7, BIRC3, VEGFA, ASS1, RABGGTB, ID4, P3H2, RAP2A, CBS,
BMP2, FAM114A1, ALG13, PEG10, NAV2, DNAJC10, HSPA6, MTHFD2, SLCO4C1, KIAA0753, YME1L1, TRIM2, MLF1, MT1X, ATF4, MT1E, GTPBP2, TFPI, MT1H, MT1HL1, FOXJ3, SEC24D, DDIT4, SHB, ZBED2,
XPOT, UBA5, ANKRD27, AVL9, PSAT1, RRAGC, SLC34A2, INHBE, PHGDH, NUP58, MBP, GLS, ZYX, PDGFRA, ZNF12, FCGBP, BHLHE41, PLTP, AMOTL2, NEBL, CTBP2, MT1F, TMEM39A, DUSP6, PRDX4,
ATG3, ZSCAN18, DOK5, ZNF83, PPP1R14B, TMEM176B, HERPUD1, ZFAND5, LUC7L3, HSPD1, LASP1, FTH1, TGDS, HSPA5, PRPS2, FOXG1, EIF1AX, STC2, PRPF40A, ANP32B, RBKS, OFD1, CXCL13, KLF6, KAZN,
RASA1, GULP1, NRIP1, PRUNE2, ANKRD11, PGLS, MTA1, IFRD1, SELE, UPP1, SLC25A24, RNF187, PRKX, KIF5B, PTER, COL14A1, CLDN10, ELF5, PITPNC1, MAST4, SCAF4, SCRN1, VPS37C, GAREM1, ASNS,
VGLL4, NFKBIB, PLAGL1, PLEKHA5, SDC4, VCAM1, PLPP2, PLAAT3, MED1, GABRP, STUB1, GNE, EMX2, OGT, UFM1, ARL4C, PTP4A2, NOTCH2NLA, TMEM176A, PAN2, VNN1, TSPAN12, PIM1, MED14, CCNG2,
ETV1, NFATC3, LY75, NFKBIA, BAD, MYC, IMPA2, PCK2, ABL1, CORO1A, E2F2, MT1G, CMAS, CALU, CNDP2, CFDP1, MUC5B, CETN3, RIPOR2, PLCB1, USO1, CDC42EP3, SLC3A2, FAXDC2, DDIT3,
C1RL, KBTBD11, KLC1, FHL2, INSR, DCLK1, GSTT1, COL9A2, RBM47, MMP7, IGFBP4, HMG20B, SLC7A1, FNDC3B, DUOX2, NR2F6, GSAP, CHAC1, ARGLU1, HILPDA, PFKFB3, XBP1, NFIL3, POLG2, CAMKK2,
PIK3CD, ACKR3, ITGB1, FANCL, CREB3L2, CLIC4, FOXO3, EIF4EBP1, STAG2, ZBTB20, TSC22D3, HGF, DNAJB14, NMRK1, GTPBP8, ATF3, ADGRG6, RECQL, TMPRSS3, SHMT2, EDN1, IL6R, DUSP3, SQSTM1, MYOF,
GSTZ1, KDM6A, AMIGO2, GOLT1B, PTPN2, ACOT9, ARHGEF2, PLEKHB1, TPK1, STK26, UBQLN2, TBL1X, CEBPG, CBX6, SLC7A5, CX3CL1, RCN1, ZFAND1, HMOX1, GOLGA8H

Down-regulated or lower (249):
GJA1, CNTNAP2, MRPL40, ASPN, CD74, PENK, DLD, SPTBN1, IPO13, SORT1, CLIC3, MSMB, CYP26B1, EIF1AY, PCNA, TMEM204, ATP1A2, DLG5, VWF, LHFPL6, EPPK1, COX7A1, KLHDC2, TSPAN6, ACSL5,
TIMP4, PEX11A, TPST2, ANPEP, PRKAR2B, CD99, RNF141, HBB, PBK, NEFH, PGC, S100A8, ISG15, COX7B, ADH1B, NCAPD3, ASAP2, STMN2, REEP1, CES1, PRIM1, LEF1, GAD1, C3, GABRE,
RHOB, GLUL, SELENOP, KLK2, NT5DC2, VSNL1, PI3, EMP1, CCL18, CALCRL, ATP5PD, TGFBR2, TPX2, GPC3, SORBS1, SCGB2A2, ADIRF, PTCH1, COL15A1, LYPD3, HP, CAPN3, AKT1, SCGB1D2, TGFB1,
CA2, NDUFA6, UBE2N, A2M, ADM, SPP1, SPARC, OAS3, APOD, PIP, GNAS, RBP4, POLE2, TIMM9, TIMP3, TMEM230, ELOVL2, PCDH9, HEY1, DBI, ACLY, OAS2, S100A7, PCLAF, FASN,
AZGP1, SERHL2, TFRC, PHACTR1, SDC2, HLA-DRB1, UQCRQ, LAMA4, GPX3, JAG2, GINS1, EMP2, SNAP25, SRGN, ABCA1, ID3, DES, ZEB1, KLK3, MCM3, ALG8, PRC1, COX5A, TBC1D9, CDKN3,
S100A9, NME4, GPATCH8, CTSH, ZBTB18, SOX2, SUV39H1, DKK1, PTTG1, GPRC5A, OPHN1, RRM2, ARHGDIB, TLR4, LGALS3BP, MRPS16, CCNB1, NRN1, NID2, ZIC1, SCD5, UQCR10, EPHA3, PAX5, ALOX5,
COCH, MYT1L, AGL, CENPB, UCP2, TIMM8B, STOM, PLXDC1, GHR, MGP, CDH5, PDLIM3, ELOVL5, CKAP2, TMEM164, SYNM, NDUFA3, IDH2, CAV1, TARP, COLEC12, MXRA7, TAC1, FGF13, PDP1,
NOP56, MAB21L2, MCCC2, CYP1B1, FRZB, PTGER3, LRP4, LTF, ZBTB16, KRT5, C3AR1, MN1, NR3C1, GPM6A, INA, NEFM, CBFA2T3, LUM, BIRC5, POLR1D, SLC5A6, LMO3, IFIT1, MX1, EIF4G1,
KDM5D, PSMD10, CFB, FABP5, PCSK2, FASTKD5, CEACAM1, THEM6, TAGLN, SERPING1, SCGB1A1, PRAME, ATP5MF, LAPTM5, MMP11, ATP5MC3, FBLN1, SPARCL1, GALNT7, SLC26A2, HLA-DQA1, CFD, QDPR, RNH1, SOX11,
VTCN1, HPGD, KIF20A, PPP1R1A, MYH11, BAG3, ITM2A, SLPI, MET, HPSE, TMSB15A, PDZD2, FUCA1, NPY, PSMD4, FH, DSP, THBS1, ACTA2, MMP9, MCOLN1, POSTN, STXBP6, ME2
